Gene set: Circadian Genes From WT Mouse Striatum GSE151565
Species: Homo sapiens
Database: Enrichr library HDSigDB Human 2021
Study: GSE151565
Set type: gene signatures collected for Huntington's disease research
Resource: https://www.hdinhd.org/

Genes (1568):
AAAS, AASS, ABCB7, ABCB8, ABCG2, ABHD11, ABHD17B, ABHD4, ABRA, ACADM, ACER2, ACOX3, ACP6, ACR, ACRBP, ACSF3, ACTG1, ACTR8, ADA, ADAM10, ADAM19, ADAM8, ADAMTS20, ADAMTSL4, ADAP2,
ADIPOR2, ADRM1, ADSS1, AFAP1L2, AFTPH, AGFG1, AGO4, AGTPBP1, AGTR1, AHNAK, AHR, AHRR, AHSA1, AHSA2P, AIRE, AK6, AKT1, ALAD, ALDH3B1, ALDH3B2, ALDH9A1, ALG13, ALG5, ALG8, ALKBH3,
ALX4, AMD1, AMDHD2, ANKRD13A, ANKRD13C, ANKRD45, ANO4, AOC1, AP1S3, AP2B1, AP3B1, AP3M1, AP5M1, APCDD1, API5, APLP1, APMAP, APPL1, AQP9, AQR, ARC, ARHGAP23, ARHGAP27, ARHGAP29, ARHGEF16,
ARHGEF33, ARID5B, ARL2, ARL6IP4, ARL6IP6, ARMCX5, ARPC1B, ARPIN, ARRDC2, ARRDC3, ARSG, ASB18, ASCC3, ASF1B, ASPA, ASPN, ASPSCR1, ATAD2, ATG12, ATP10B, ATP13A5, ATP6V0C, ATP6V1E2, ATP8B1, ATPAF1,
ATPSCKMT, AVIL, AZI2, B3GNT9, B4GALNT4, B4GAT1, BACH2, BANP, BBOF1, BBS12, BCAS1, BCAT2, BCKDHA, BCKDK, BCL2, BCL2L1, BCL6, BCL6B, BCLAF3, BDH1, BDP1, BFSP2, BHLHE41, BIN1, BIRC7,
BLM, BMF, BMPR1B, BMX, BNIP2, BORCS5, BORCS6, BRAT1, BRD2, BRMS1L, BTAF1, BTBD16, BTF3L4, BUB3, BUD13, C1QBP, C4A, C4B, C4B_2, C8A, C8G, CAAP1, CABLES1, CACNA2D1, CACNA2D4,
CADM4, CALR, CAPN10, CAPN3, CAPNS2, CAPRIN1, CARD9, CARHSP1, CARS2, CASP7, CASP9, CASQ2, CASS4, CAVIN2, CBFA2T3, CBLL1, CBLL2, CBX1, CCAR1, CCBE1, CCDC116, CCDC117, CCDC121, CCDC13, CCDC137,
CCDC191, CCDC22, CCDC51, CCDC66, CCDC74A, CCDC74B, CCDC87, CCDC9B, CCL17, CCL2, CCL22, CCL8, CCN2, CCN5, CCNJL, CCNL2, CCPG1, CCS, CCT3, CD180, CD22, CD300E, CD300LB, CD33, CD46,
CD81, CD93, CDC42SE1, CDC50CP, CDC5L, CDC7, CDCP1, CDH5, CDH7, CDK20, CDK5RAP1, CDK5RAP3, CDKN1B, CDNF, CEACAM1, CEACAM21, CEACAM5, CEACAM6, CEACAM7, CEBPG, CEBPZ, CELA1, CENPB, CEP76, CEP95,
CERCAM, CERS2, CETN3, CFP, CGAS, CGGBP1, CHADL, CHFR, CHGB, CHIC2, CHKA, CHORDC1, CHST12, CHST3, CHST7, CHUK, CIART, CIMAP1C, CIRBP, CLASRP, CLCA4, CLDN11, CLDN12, CLDN14, CLDN20,
CLDN5, CLGN, CLK1, CLK3, CLN6, CLN8, CLOCK, CLP1, CNDP2, CNGA4, CNOT2, CNOT3, CNOT4, CNP, CNPY3, CNPY4, CNTNAP5, COBL, COG4, COG6, COL2A1, COPB1, COQ6, CORO1B, CORO1C,
COX7A2L, CP, CPM, CPOX, CPSF4, CPSF6, CPXM1, CRACR2A, CREB1, CREB5, CRELD2, CREM, CRIP3, CRK, CRLF3, CRTAC1, CRY1, CRYBG2, CRYL1, CSF1, CSPP1, CSRNP1, CSRP1, CTH, CTLA4,
CTNNBL1, CTSF, CTSO, CUL3, CYB5R2, CYB5R3, CYGB, CYP2J2, CYP3A43, CYP3A5, CYP4F3, CYSLTR2, CYTH1, CYYR1, DAXX, DBP, DCLRE1B, DDB2, DDC, DDIT4, DDR1, DDRGK1, DDX49, DDX56, DEAF1,
DEDD2, DENND1C, DERL2, DFFB, DHCR7, DHDDS, DHFR, DHFR2, DHODH, DHX15, DISC1, DKK2, DLX1, DLX2, DMAP1, DMTF1, DNAI4, DNAJA4, DNAJB1, DNAJB11, DNAJB4, DNAJB5, DNAJC28, DNASE1L2, DND1,
DNPH1, DOK3, DOK7, DOLK, DPF2, DPH5, DSEL, DSN1, DTD2, DUSP11, DUSP15, DUSP16, DUSP26, DUSP6, DYNC2I2, E2F2, E2F4, EBNA1BP2, EDEM2, EDN3, EED, EFCAB5, EFHD1, EFNB3, EGFL7,
EGR2, EIF1AD, EIF2AK2, EIF2B3, EIF2B4, EIF3F, EIF4A3, EIF4B, EIF4G2, EIF5, EIF6, ELAVL1, ELMOD3, ELOVL1, EME2, EML1, EML2, EMSY, ENC1, ENTR1, ENY2, EPHB3, ERI1, ERLIN2, ERRFI1,
ESCO1, ESS2, ETV5, EVA1A, EVI2B, EXD2, EXO1, EXOC4, F3, FAABTP, FABP7, FAHD2A, FAHD2B, FAM107A, FAM114A2, FAM124B, FAM133A, FAM133B, FAM135B, FAM174B, FAM204A, FAM222B, FAM228B, FAM3A, FAM78B,
FANCE, FAR1, FARP2, FASTKD5, FBN1, FBXL21P, FBXL4, FBXL7, FBXO11, FBXO2, FBXO24, FBXO3, FBXO30, FBXO6, FBXO7, FECH, FEM1C, FEN1, FES, FGGY, FIBP, FKBP10, FKBP4, FKBP5, FKRP,
FLT1, FLYWCH2, FMO2, FMR1, FNDC3B, FOS, FOSL2, FOXO4, FOXRED1, FOXS1, FPGS, FPGT, FRAT1, FRAT2, FRMD6, FRMD8, FRMD8P1, FUBP1, FXR2, FYB1, FZD2, FZD3, GAB2, GAB4, GABPA,
GABRA2, GABRB1, GABRR2, GALK1, GALM, GALNS, GALNT15, GALNT6, GAMT, GAS1, GAS2L3, GBP1, GBP2, GBP3, GBP4, GBP7, GDAP2, GET4, GGCX, GGPS1, GIGYF2, GINS2, GIPR, GJA4, GJC2,
GK5, GKN3P, GLTP, GLUL, GNA11, GNAI2, GNG8, GOLPH3, GON7, GPBP1, GPBP1L1, GPN3, GPR179, GPR37, GPR62, GPR75, GPRC5D, GPT2, GRHL2, GRHPR, GRK5, GRWD1, GSTM4, GSTT2, GSTT2B,
GTF3A, H1-2, H4C1, H4C11, H4C12, H4C13, H4C14, H4C15, H4C16, H4C2, H4C3, H4C4, H4C5, H4C6, H4C8, H4C9, HACL1, HADH, HAGHL, HAPLN2, HAUS1, HAUS4, HAUS5, HBE1, HCAR1,
HCN2, HECA, HEPACAM, HERPUD2, HES6, HEXIM1, HGSNAT, HHIPL1, HIF3A, HLTF, HMGA1, HMGB3, HMOX1, HNRNPA2B1, HNRNPH1, HNRNPH2, HNRNPLL, HOMER3, HSD11B2, HSD17B1, HSF1, HSF2, HSP90AA1, HSP90AA4P, HSP90AB1,
HSP90AB3P, HSP90B1, HSP90B2P, HSPA1A, HSPA1B, HSPA4, HSPA4L, HSPA5, HSPA8, HSPB1, HSPB6, HSPD1, HSPH1, HTRA1, HTRA2, HTRA3, ICOSLG, IDUA, IFI44, IFIT3, IFT122, IFT52, IFT80, IKBIP, IL12RB1,
IL15RA, IL17RB, IL18R1, IL1B, IL33, IMPG2, ING1, ING2, ING3, INO80C, INSIG2, INTS10, INTS8, IP6K2, IP6K3, IRAK1, IRF2BP1, IRF9, ISG20L2, ITGA1, ITGA10, ITGAD, ITGB4, ITK, ITPK1,
IWS1, JMJD6, KANSL1, KANSL1L, KAT8, KATNA1, KBTBD7, KCNE4, KCNJ8, KCNS2, KCTD13, KDM4D, KDM4E, KDM4F, KDM7A, KDR, KIAA0408, KIAA0825, KIAA1755, KIRREL2, KLF11, KLF15, KLF2, KLF7, KLHDC8B,
KLHDC9, KLHL34, KLHL40, KPNA1, KRIT1, LAD1, LAMP1, LAP3, LARP6, LCTL, LEFTY1, LEFTY2, LEKR1, LFNG, LGALS7, LGALS7B, LGALSL, LGI3, LIMS2, LIN9, LINC-PINT, LITAF, LMAN2L, LOX, LPCAT2,
LRATD1, LRRC14, LRRC32, LRRC8D, LSM14A, LSP1, LTA, LTN1, LTO1, LURAP1, MAD2L2, MAF, MAG, MAL, MAMDC4, MAMSTR, MAN1A2, MAP2K5, MAP2K7, MAP3K19, MAP3K5, MAP3K6, MAPDA, MAPRE2, MARK3,
MARVELD1, MAT2A, MAX, MBP, MCAM, MCAT, MCCC2, MCL1, MCM3, MCM9, MCMBP, MCOLN1, MDH2, ME2, MECR, MED1, MED14, MEIOSIN, MEPCE, METTL16, METTL17, METTL22, METTL3, METTL6, MEX3C,
MFAP3, MFSD11, MFSD2A, MGME1, MGMT, MICALL2, MIIP, MISP, MKKS, MKNK1, MLLT3, MMAA, MMP14, MMP23B, MMP24, MMRN2, MOBP, MOCS1, MOG, MORC2, MPDU1, MPG, MPI, MPL, MPO,
MPST, MPZL1, MRI1, MROH3P, MROH5, MRPL2, MRPS26, MSRB3, MSS51, MSTO1, MT1X, MT2A, MTERF1, MTFR1L, MTHFD1L, MTHFS, MTMR2, MTRF1, MTRR, MUC4, MVB12A, MVK, MX1, MX2, MXD4,
MXI1, MYADML2, MYCL, MYCLP1, MYO1A, MYO1D, NAA35, NACAD, NADK, NAGK, NAGLU, NARF, NASP, NAT8, NAT8B, NATD1, NCAPH, NCF1, NCF1B, NCF1C, NCK1, NCOA5, NDE1, NECAP2, NEDD4,
NES, NET1, NEURL3, NFE2L2, NFIA, NFIL3, NFKBIA, NFKBIL1, NFYA, NGDN, NINJ2, NKAIN1, NKAPL, NKPD1, NKX6-2, NLRC5, NLRP1, NMB, NMRAL1, NMT2, NOA1, NOAZFP, NOC4L, NOCT, NOL3,
NOL4, NOP53, NOS3, NOSIP, NOXRED1, NPB, NPEPPS, NPNT, NPRL3, NPTXR, NR1D1, NR1H3, NR4A3, NRARP, NRBF2, NRCAM, NSMCE3, NSRP1, NSUN3, NSUN6, NTNG2, NUBP1, NUDT8, NUFIP2, NUMB,
NXF1, NXN, NXPE4, OACYLP, OAS1, OCLN, ODAD3, ODC1, OLFML2B, OLIG1, OPALIN, OPN4, OR10AD1, OR52B2, OSCAR, OSGIN2, OSMR, OSR1, OTUD1, OTUD6B, P2RX1, P2RY2, P3H4, P4HA1, P4HTM,
PAPOLA, PAPOLB, PAQR4, PAQR5, PARK7, PARL, PARN, PARPBP, PAX1, PBX1, PCCB, PCDH12, PCDHA11, PCDHB5, PCGF2, PCGF3, PCGF6, PCIF1, PCMTD2, PDE4C, PDE8A, PDGFC, PDIA3, PDIA4, PDIA6,
PDLIM2, PECAM1, PECR, PEX10, PEX14, PEX5L, PFN4, PGAP2, PGM5, PHF3, PHF7, PHGDH, PHIP, PHOSPHO2, PHPT1, PHTF1, PI4KB, PIAS2, PIGG, PIGS, PIGZ, PIK3IP1, PIM3, PIPOX, PISD,
PKD2L1, PKMYT1, PKP1, PLA1A, PLA2G3, PLA2G4E, PLAAT3, PLBD2, PLCD1, PLEKHA3, PLEKHB1, PLEKHF1, PLEKHG4, PLIN3, PLIN4, PLLP, PLPP2, PLPP3, PMF1, PMF1-BGLAP, PMP22, PMS2, PNKD, PNKP, PNPLA2,
PNPLA8, PNPO, PODXL, POFUT3, POFUT4, POGLUT2, POLA1, POLD2, POLDIP2, POLE3, POLR3E, POLR3H, POU2F3, PPBP, PPEF2, PPFIA2, PPIA, PPIF, PPIG, PPIL2, PPIL4, PPP1R18, PPP1R3C, PPP1R3E, PPP2R5B,
PPP4R2, PRAM1, PRCC, PRDM10, PRDM15, PRELID2, PRIMPOL, PRKAB1, PRKAG2, PRKN, PRMT5, PROB1, PROCR, PROKR2, PROSER3, PRP4K, PRPF18, PRPF3, PRPS1, PRR18, PRR5, PRR5L, PRSS23, PRSS53, PRXL2C,
PSD3, PSG1, PSG3, PSG4, PSG6, PSG7, PSG8, PSG9, PSKH1, PSMA7, PSMC3, PSMD11, PSMD9, PSMF1, PSTK, PTEN, PTGER1, PTGR2, PTH1R, PTPN12, PTPN13, PTPN2, PUF60, PUS7, PYCR2,
PYGO2, QDPR, QPCTL, QTGAL, QTMAN, R3HCC1, R3HDM1, RAB34, RAB3IP, RAB44, RAB4B, RAD18, RAD54B, RAI2, RALGDS, RAMP2, RANBP2, RANBP3, RARRES1, RASA1, RASA2, RASGRP4, RASSF7, RBBP5, RBFA,
RBKS, RBL2, RBM10, RBM11, RBM12B, RBM14, RBM14-RBM4, RBM15, RBM18, RBM28, RBM3, RBM41, RBM45, RBM46, RBM6, RCC1, RCCD1, RDH16, REC8, RELB, REPIN1, REPS2, RERG, REXO4, RFT1,
RFX2, RFX8, RGN, RHBDD2, RHBDD3, RHBDL1, RHOB, RHOD, RHOG, RHOT1, RHOU, RHPN2, RHPN2P1, RIC8A, RIN2, RINT1, RMND1, RNASE13, RNASE2, RNASE3, RND3, RNF114, RNF168, RNF208, RNF216,
RNF217, RNF26, RNF32, RNF6, RNFT1, RNGTT, RNPEP, RNPS1, ROCK2, RPAP3, RPGRIP1L, RPRD1B, RPUSD3, RRP8, RSAD2, RSRC2, RSRP1, RTCA, RTKN, RTP3, RYK, S1PR4, S1PR5, SACK1D, SACS,
SAMTOR, SAP18, SAP30, SAPCD2, SASS6, SAT2, SCAMP2, SCLT1, SCN2B, SDC4, SDCBP2, SDF2L1, SDR42E1, SDSL, SEC14L2, SELENBP1, SELENOV, SEMA4B, SENP8, SEPTIN1, SEPTIN4, SERPINH1, SFPQ, SFRP5, SFT2D1,
SGK1, SGK2, SGMS1, SH3BP2, SH3KBP1, SHANK2, SHISA4, SIGLEC6, SIGMAR1, SIKE1, SIRT1, SIRT6, SLAMF9, SLC15A3, SLC16A1, SLC16A6, SLC18B1, SLC19A3, SLC1A7, SLC22A5, SLC23A4P, SLC25A1, SLC25A10, SLC25A11, SLC25A13,
SLC25A19, SLC25A28, SLC25A29, SLC25A33, SLC25A44, SLC25A45, SLC25A47, SLC26A1, SLC26A8, SLC2A1, SLC2A4, SLC2A8, SLC2A9, SLC31A2, SLC33A2, SLC34A3, SLC35B2, SLC35B3, SLC38A2, SLC39A10, SLC39A2, SLC40A1, SLC45A1, SLC49A4, SLC4A1AP,
SLC4A7, SLC52A1, SLC52A2, SLC5A3, SLC60A2, SLC6A13, SLC6A8, SLC75A1, SLC7A11, SLC7A5, SLC7A6OS, SLC8A3, SLC8B1, SLC9A9, SLCO1B1, SLCO1B3, SLCO1B7, SLFN12, SLFN12L, SLITRK2, SMARCA2, SMARCAD1, SMARCE1, SMC2, SMG1,
SMIM1, SMIM13, SMIM20, SMIM3, SMOX, SMPD4, SNAP29, SNAPC3, SNAPIN, SNRNP48, SNUPN, SNX14, SNX16, SNX22, SOAT2, SORBS3, SOWAHB, SOX21, SOX9, SP100, SP140, SP140L, SPAAR, SPAG1, SPATA1,
SPATA19, SPATA24, SPATA7, SPDEF, SPDL1, SPHK2, SPICE1, SPINK8, SPIRE1, SPNS2, SPOCD1, SPON2, SPRED1, SPSB1, SPTY2D1, SPX, SRBD1, SRD5A1, SREK1, SRFBP1, SRPK1, SRRT, SRSF1, SRSF10, SRSF2,
SRSF3, SRSF6, SRSF7, SSPN, SSR4, SSTR2, ST13, ST13P4, ST13P5, STARD3, STAU1, STEAP4, STK4, STK40, STRBP, STRN3, STT3B, STXBP3, STXBP4, SUGP1, SULT1A1, SULT1A2, SULT1A3, SULT1A4, SULT6B2P,
SURF1, SWT1, SYNJ2BP, SYS1, SYT15, SYT15B, SYT3, SYT4, SYTL2, TAB1, TACC3, TACR2, TADA1, TADA3, TAF3, TAF4B, TAF5, TAF8, TAF9, TARDBP, TAS1R1, TASOR2, TAX1BP1, TBC1D8B, TBCK,
TBX2, TBX6, TBXA2R, TCAF1, TCAIM, TCERG1, TCF15, TCP1, TCTA, TDP1, TDRKH, TEAD3, TECRL, TEK, TEKT5, TEPSIN, TESK2, TEX21P, TEX52, TF, TFE3, TFRC, THAP2, THBD, THBS1,
THEM6, THNSL2, THOC3, THRAP3, THTPA, TIAL1, TINF2, TIPARP, TK2, TKFC, TLL1, TLL2, TLR3, TM6SF2, TM7SF3, TMA16, TMBIM1, TMC6, TMC8, TMEFF2, TMEM125, TMEM129, TMEM141, TMEM165, TMEM170A,
TMEM175, TMEM18, TMEM185A, TMEM198B, TMEM203, TMEM220, TMEM252, TMEM273, TMEM278, TMEM33, TMEM39A, TMEM45A, TMEM64, TMEM81, TMPRSS5, TMT1A, TMTC3, TNFAIP2, TNFAIP6, TNFRSF11A, TNFRSF19, TNFRSF25, TNFSF10, TNNC2, TNNI1,
TNS2, TOB1, TOB2, TOP1, TOPORS, TOR4A, TOX4, TP53I13, TPPP3, TPRN, TPST2, TRA2A, TRA2B, TRARG1, TRDMT1, TRIB1, TRIM16, TRIM16L, TRIM17, TRIM9, TRIP4, TRMT1, TRMT13, TRMT1L, TRMT44,
TRPM4, TRPS1, TRPT1, TRPV3, TRUB1, TSC22D3, TSGA10, TSPAN2, TSPAN32, TSPAN4, TSPAN5, TSPAN9, TSR3, TTC14, TTC27, TTC38, TTC4, TTC9, TTC9C, TTYH2, TUBB4A, TUBD1, TUBGCP2, TUBGCP4, TUBGCP5,
TXLNG, TXNDC5, TXNIP, TXNRD3, UAP1L1, UBA6, UBA7, UBIAD1, UBXN1, UHRF2, ULK3, UMPS, UNC119B, UPF2, UPF3A, UPK1A, UQCRC1, URI1, USHBP1, USP15, USP21, USP30, USP33, USP45, UTRN,
UVSSA, VEGFA, VEGFB, VIL1, VIPAS39, VOPP1, VPREB3, VPS13A, VPS37A, VPS53, VSIG10L, VSTM4, VSTM5, VTI1A, VTN, WAC, WARS2, WBP2, WDCP, WDR47, WFIKKN1, WNT7B, WRAP53, WSCD1, WWTR1,
XBP1, XDH, XKR5, XPA, XPNPEP3, XPO1, XRCC3, YTHDC1, YTHDF1, ZBTB1, ZBTB16, ZBTB2, ZBTB22, ZBTB25, ZBTB26, ZBTB40, ZBTB46, ZC3H8, ZCCHC24, ZCCHC3, ZCCHC7, ZDHHC4, ZDHHC8, ZDHHC9, ZFAND1,
ZFAND2A, ZFP36L1, ZFP64, ZFR, ZFYVE1, ZFYVE21, ZGLP1, ZKSCAN2, ZKSCAN3, ZKSCAN4, ZMYM2, ZNF12, ZNF143, ZNF148, ZNF189, ZNF207, ZNF213, ZNF235, ZNF276, ZNF322, ZNF384, ZNF397, ZNF414, ZNF419, ZNF420,
ZNF451, ZNF471, ZNF48, ZNF496, ZNF518A, ZNF569, ZNF638, ZNF688, ZNF689, ZNF707, ZNF773, ZNF830, ZNF846, ZRANB1, ZSCAN22, ZSWIM3, ZSWIM7, ZWILCH
